Set: Verification Pathophysiology Lipoid Adrenal GSE123300 1
Species: Mus musculus
Database: Enrichr library RNAseq Automatic GEO Signatures Mouse
Study: GSE123300
Set type: genes differentially expressed between conditions of a GEO RNA-seq study

Up-regulated or higher (250):
5031439G07Rik AB124611 Abcg1 Actn1 Actr3 Adam19 Adamts2 Adgre1 Adgre5 Adm2 AI607873 Angpt2 Anpep Anxa3 Aplnr Apobec1 Arap1 Arhgap19 Arhgap25 Arhgap9 Arhgef2 Arl11 Armcx2 Atf3 Atp6v0d2
Awat1 Axl BC028528 BC064078 Bcl2a1b Blnk Btk C1qb C3ar1 Cald1 Casp1 Cd180 Cd200r1 Cd200r4 Cd22 Cd300a Cd300c2 Cd300lb Cd300ld Cd300ld3 Cd4 Cd48 Cd52 Cd53 Cd68
Cd84 Cd93 Cdc42se2 Cfp Ckap4 Clec12a Clec1b Clec2d Clec4a2 Clec4a3 Clec7a Col1a2 Creg1 Csf2rb Csf2rb2 Ctsc Ctsd Ctsk Ctsl Ctss Cttnbp2nl Cybb Cyth4 Dnase1l1 Dock2
Dse Eeig2 Ehd4 Emp1 Emp2 Enpp6 Entpd1 Epsti1 Etnk2 Ets1 Evi2a Evi2b Evl Fabp5 Fam107b Fblim1 Fbn1 Fcer1g Fcgr1 Fcgr3 Fcgr4 Fcrl1 Filip1l Fmn1 Fstl1
Galc Gas2l3 Gja4 Glipr1 Glipr2 Gnb4 Heg1 Hexb Hip1 Hk3 Hpcal1 Hpgds Hpse Ifi203 Ifi204 Ifi47 Ifngr2 Igf1 Igsf6 Il1a Il7r Itgax Itgb2 Itpripl2 Kdelr3
Klra3 Lair1 Lamc2 Laptm5 Lgals9 Lhfpl2 Loxl2 Lpcat2 Ltbp1 Ly86 Ly9 Mafb Man2b1 Map1b Marchf1 Marcks Mertk Mfge8 Mical1 Mitf Mmp12 Mndal Mpeg1 Ms4a7 Psap
Mtss2 Mylip Myo1f Myof Ncapg2 Ncf2 Nckap1l Nectin4 Nid1 Nid2 Nod1 Npc2 Npl Ear2 Tec Nucb2 Nupr1 Oas2 Oasl2 Osbpl8 P2rx4 P2rx7 Pde7b Pdgfrb Pik3cd
Pira2 Pirb Pitpnc1 Pld3 Plek Pltp Prrx1 Psd4 Ptafr Ptk2b Ptpn6 Ptprc Ptpro Rab3il1 Rab7b Rab8b Rac2 Rasgef1b Rftn1 Rgl1 Rgs10 Rhoh Rassf4 Samhd1 Sash3
Sdc1 Selenop Sema3c Sema6d Spic Sgpl1 Spp1 Sh3kbp1 Siglec1 Slamf7 Slamf8 Slc11a1 Slc15a3 Slc16a1 Slc38a1 Slc39a10 Slc7a7 Lat2 Slco4a1 Smpdl3a Snx10 Sp100 Sp110 Sp140 Stk17b
Syk Tes Tgfbr1 Tgtp2 Themis2 Tlr1 Tlr13 Tlr7 Tlr8 Tlr9 Tm4sf19 Tmem106a Tmem45a Tmem51 Tnfaip2 Tnfaip8 Tnfrsf1b Tnfrsf21 Lcp1 Trem2 Treml6 Tubb2b Tyrobp Vim Vsir

Down-regulated or lower (250):
Abcg4 Abhd3 Abhd4 Abtb2 AC149090.1 Acadsb Adamts3 Adcy9 Adgrb2 Aebp1 Agfg2 Agxt2 Aifm3 Ajuba Akr1d1 Alad Aldh2 Aldh3b1 Aldoc Ankrd24 Appl2 Armh1 Asic1 Asl Atp10a
Atp2b3 Atp6v0e2 Atpaf1 BC023829 BC026585 Bnip3 Boc Ca2 Cacna1h Cacnb2 Camkv Casp12 Ccdc30 Cd1d1 Cdh2 Cdkl5 Cep126 Cep131 Cfap298 Cfap69 Chrd Chuk Cimap1a Cmbl Cox18
Crebl2 Cspg5 Cul4a Cux2 Cyb5b CYHR1 Cyth3 D630039A03Rik Deptor Dhdh Dlgap1 Dmpk Dock1 Echdc3 Entpd3 Ern1 Esrrg Fahd2a Fam53b Fam78b Fbxo3 Fgf9 Fgfr4 Fggy Fndc10
Fosl2 Frmd5 Fzd8 Gamt Gas2 Ggt6 Gm13195 GM17349 Gm17906 Gm7463 Gpha2 Gria3 Gsg1l Gstk1 Gstt3 Gulo Haus4 Hdhd5 Hmgb3 Hoxb3 Hsd3b1 Hspa4l Iars2 Ica1l Ift52
Ift57 Inca1 Iscu Jmjd8 Kctd7 Khk Klhdc10 Klhl14 Klhl2 Krabd3 Ldhd Lrrc55 Lrrn3 Ltbp3 Lyrm9 Macrod1 Magel2 Mapk15 Mapk8ip3 Mbnl1 Mccc2 Med12l Mest Mgst3 Mif4gd
Mpped2 Mrpl49 Mrps11 Mst1r Mybpc1 Napepld Nat8f1 Nat8f4 Nckap5 Ndst1 Nek5 Nfat5 Ngrn Nkx3-1 Nme3 Notum Nr1h4 Nrbp2 Nudt12 Ociad2 Ocrl Odad1 Parp16 Pbx3 Pcdhgb1
Pcolce Pcyox1 Pde7a Pdf Pdgfd Pebp1 Pex11g Phka2 Pisd-ps1 Plxnb1 Pm20d1 Pofut1 Polr2b Ppp1r14c Prdm11 Prdx6 Prl8a2 Prlr Prpf4 Psd3 Ptn Ptpn3 Pyroxd2 Rab40c Rap1gap
Rapgef4 Rcn1 Rdh1 Rec8 Rerg Retreg1 Rgl3 Rims2 Robo1 Rps19-ps3 Rrn3 Rtn4rl1 Rwdd2a Samd5 Sbk1 Sbspon Scml4 Scube3 Selenoo Shh Shmt1 Slc25a29 Slc25a30 Slc27a3 Slc29a1
Slc30a2 Slit1 Smad9 Smarcd2 Snrpg Sntb1 Sphkap Srrm2 Ss18l1 Steap2 Stoml2 Stx17 Suclg2 Sugp2 Tars2 Tbx3 Tcaim Tcf24 Polk Thpo Tmem205 Tmem52 Tmem53 Tnfrsf19 Tob1
Tpd52l1 Tprkb Tpst1 Trank1 Trappc6a Tsr2 Tst Tulp3 Tysnd1 Ube3b Ubxn10 Usp27x Vamp1 Vamp2 Vars2 Vps37b Vsnl1 Wasf3 Wdr6 Xkr6 Xrra1 Zdhhc24 Zfp346 Zfp933 Zmynd12
